Gene set: CPC014 SKB 24H-s1053-10.0
Species: Homo sapiens
Database: Enrichr library LINCS L1000 Chem Pert
Set type: genes differentially expressed after treatment with a drug or compound
Resource: https://clue.io/

Up-regulated or higher (187):
CDC40, HLA-DRA, CERS4, ULK2, TRIM13, ATP2A3, C2orf72, WWC2, FLT1, GTSE1, C14orf93, ELK1, C11orf71, IL6ST, GEMIN4, ADCY9, C6orf120, COPS8, CRYGA, ADCK2, AKAP10, ATP6V0E1, PLXDC1, H2BC21, ST3GAL6,
GUCY1B1, ITGA2B, TMEM97, DAG1, ALDH3A1, ALDOB, APLP1, DLK2, CCR1, BBIP1, GRN, RETREG2, DHRS12, RARB, DKK3, BAX, DHRS7, NUBP2, SKIC2, CST6, CPS1, FTSJ1, ESYT1, CLCNKB, CILP,
APBB2, CANT1, AMDHD2, IGSF3, AURKB, CLCA2, EIF2S2, ZNF91, ITGB3, RAI14, PIK3R4, SNX7, NRSN2, IMPG1, DDX52, CRYGC, SYNGR3, DKC1, ARL4C, APMAP, CD8B, APAF1, C5, CDC14B, L1CAM,
PTK2, GUCY1B2, GP2, MELK, PRCP, LDB3, AHCYL2, ALDH7A1, GRIN1, CYP2J2, BAG4, CYTH4, DDX27, P4HTM, COL18A1, FRZB, DDO, BTD, MEST, ADAM10, CCL18, CCND1, GPRASP3, CEP85, CCDC59,
PIGF, PGM1, CBX3, SMARCA4, BABAM2, ABCE1, DPY19L2P2, PNLIPRP2, PECR, PID1, TWF2, PSMG1, AICDA, GINS3, ENPP1, CENPN, GOLGA1, BCKDHB, IQGAP1, CD6, APLNR, BCAP29, MIF, GABRP, PRMT2,
GNAQ, POGLUT2, CHD7, TMEM230, ACAT2, GULP1, ARRB2, ITGA4, GNAI3, KIT, AMZ2, AKAP13, PROS1, AKAP1, DPT, CLDN18, AP1S1, CIB2, INF2, PMPCA, BRCA1, ACOT9, CAPG, G3BP1, MAP3K4,
ADAMTS8, CTBP2, ARID1A, DNPH1, ASMTL, ADI1, ICAM3, CSTA, CRYGB, NOTCH1, C2orf68, FBXL6, ATP5PF, NR2F6, CD40, YME1L1, PMP22, GYG2, PRR11, ARHGEF6, CHCHD7, EPS8, ARFGAP1, ETF1, NPBWR2,
ARHGAP11A, EPS8L1, KNOP1, IDH2, PTK2B, CACNB1, BRCA2, ING1, HMBS, GRM1, CREBL2, C2

Down-regulated or lower (60):
- HMGCR (3-hydroxy-3-methylglutaryl-CoA reductase)
- ZNF787 (zinc finger protein 787)
- ZNHIT3 (zinc finger HIT-type containing 3)
- CHIC2 (cysteine rich hydrophobic domain 2)
- TP53BP2 (tumor protein p53 binding protein 2)
- AIMP2 (aminoacyl tRNA synthetase complex interacting multifunctional protein 2)
- IMPDH1 (inosine monophosphate dehydrogenase 1)
- NR2F6 (nuclear receptor subfamily 2 group F member 6)
- PHC1 (polyhomeotic homolog 1)
- RFX5 (regulatory factor X5)
- BCR (BCR activator of RhoGEF and GTPase)
- ARHGAP28 (Rho GTPase activating protein 28)
- CDKN1A (cyclin dependent kinase inhibitor 1A)
- BAHCC1 (BAH domain and coiled-coil containing 1)
- ARFGEF1 (ARF guanine nucleotide exchange factor 1)
- BPHL (biphenyl hydrolase like)
- ZNHIT2 (zinc finger HIT-type containing 2)
- ANKRD12 (ankyrin repeat domain 12)
- CRYZ (crystallin zeta)
- ALMS1 (ALMS1 centrosome and basal body associated protein)
- HTR3A (5-hydroxytryptamine receptor 3A)
- CHRNA6 (cholinergic receptor nicotinic alpha 6 subunit)
- CAPN3 (calpain 3)
- PDE4DIP (phosphodiesterase 4D interacting protein)
- PCM1 (pericentriolar material 1)
- CCDC81 (coiled-coil domain containing 81)
- ATMIN (ATM interactor)
- CEND1 (cell cycle exit and neuronal differentiation 1)
- EPRS1 (glutamyl-prolyl-tRNA synthetase 1)
- FAM131B (family with sequence similarity 131 member B)
- CDC45 (cell division cycle 45)
- SLF2 (SMC5/6 complex localization factor 2)
- SHB (SH2 domain containing adaptor protein B)
- H3C3 (H3 clustered histone 3)
- HK1 (hexokinase 1)
- TCIM (transcriptional and immune response regulator)
- ASAH1 (N-acylsphingosine amidohydrolase 1)
- NUS1P3 (NUS1 pseudogene 3)
- ZNF783 (zinc finger protein 783)
- CYP2A7P1 (cytochrome P450 family 2 subfamily A member 7 pseudogene 1)
- CFLAR (CASP8 and FADD like apoptosis regulator)
- BTBD3 (BTB domain containing 3)
- ZNF10 (zinc finger protein 10)
- SH3BP5 (SH3 domain binding protein 5)
- EIF4G1 (eukaryotic translation initiation factor 4 gamma 1)
- KCNH2 (potassium voltage-gated channel subfamily H member 2)
- GAS8-AS1 (GAS8 antisense RNA 1)
- GRM4 (glutamate metabotropic receptor 4)
- BAD (BCL2 associated agonist of cell death)
- TAX1BP1 (Tax1 binding protein 1)
- RECK (reversion inducing cysteine rich protein with kazal motifs)
- DNAI2 (dynein axonemal intermediate chain 2)
- LINC03124 (long independently transcribed non-coding RNA 3124)
- GAPDH (glyceraldehyde-3-phosphate dehydrogenase)
- ARL6IP1 (ARL6 interacting reticulophagy regulator 1)
- APOBEC3G (apolipoprotein B mRNA editing enzyme catalytic subunit 3G)
- ZNF79 (zinc finger protein 79)
- ZNHIT6 (zinc finger HIT-type containing 6)
- FAM168A (family with sequence similarity 168 member A)
- ANK1 (ankyrin 1)
